Organism: Homo sapiens
Source: Enrichr library LINCS L1000 Chem Pert
Set type: genes differentially expressed after treatment with a drug or compound
Resource: https://clue.io/

Up-regulated or higher (203):
PNP, KLHDC8A, CD44, CCL25, NNT, NPTN, CCNC, ECH1, PWP1, FGF6, PPM1H, MEIS3P1, MAP3K7, DCAF15, UTP14A, HLA-C, HNF4A, ARHGAP28, AMDHD2, GPR107, ANKRD40, AP2S1, BLTP1, CSF3R, NARS2,
DHX40, DIXDC1, EDA, CACNA1D, GTF2E2, RBMS1, MSX1, CCND2, BBX, CELP, REG1CP, PRCP, OSGIN1, IVNS1ABP, PTPN1, FRY, COQ8B, RAD50, ARG2, RTCB, FOXC2, ZNF91, BSG, DUSP5, EGF,
MBNL1, AKAP9, RPL7, C11orf71, AFAP1, ZP2, CAPN10, TP53I11, CENPF, DRD2, ITIH4, MTMR7, AKAP8L, CA14, APMAP, GP5, ERBIN, PPP1CC, XPNPEP1, CPA2, HTATSF1, BMP4, AASS, DNAJC9, LSM14A,
MATR3, DCN, FAM13B, HSPB1, RER1, PLPBP, RPL28, GIN1, CRKL, DTNA, PSMA2, BTD, BTN3A3, CSNK1A1, PTPRF, DPM2, CALD1, PRPF18, PRKAG2, CEACAM21, BAHCC1, ZNF821, CALM3, ANKRD6, CYP46A1,
ATPAF2, C1QA, HNRNPA3, CDC5L, IFI44L, GART, CASP10, CCL17, CTBP1, SUB1, CACNA1B, MLNR, GARRE1, ELF5, HFE, CILP, H2BC11, INKA2, EI24, IGHM, ITPR3, HOPX, ANGPTL2, EEF1AKMT2, LY75,
ANXA4, ESR1, TAF1A, NBR1, H2BC4, PPM1A, AK2, VWA7, ARRB2, PTMA, ADCYAP1, APOO, ANKRD17, BAP1, HIGD1B, CHAF1A, GNAS, ATXN1, HCFC2, DSN1, DYRK1B, HAVCR1, PBX1, MT1G, ABRAXAS2,
CPEB3, ADARB1, CEP104, OTOF, BCL7C, CKB, DPYSL3, CPLX2, EZH1, AKR7A2, TNFRSF25, PKLR, GUCA1B, PMEPA1, SOWAHC, DCTD, MAP1A, DYSF, HIGD2A, SLC16A2, MAP2K2, HSPH1, RGL2, ZRSR2, HNF4G,
ZNF16, CNTNAP2, BBS4, MARS1, ITGB5, UBE2C, CCDC59, KIF5C, NPAS2, SSBP2, NCR3, PHGDH, FAM174C, PGM5, DPEP1, EHBP1, SLC35A1, CFH, COX7C, MAP2K5, GUCY1B1, TCAF1, ZNF83, IL16, MPIG6B,
KLHL26, HIPK3, TAF6

Down-regulated or lower (231):
CHRNE, FLAD1, SOCS2, ALX3, BNC2, CASKIN2, AMD1, ALDH6A1, NALF2, CA4, DVL2, CLEC1B, GABPB1-IT1, BCL6, BNIP3L, CHL1, CDH10, BLNK, PTK2, CHD3, CD63, ETF1, ARAP2, RPL39L, AJAP1,
CUL1, CACNB1, FGFR3, IFT122, EGFR, XPNPEP3, HAND2, CSTF1, ALDH9A1, PTPRK, PHKB, RFX5, DIRAS3, ADAMTS2, EHMT1, CLN3, CANT1, DCAF7, ACAT1, CLEC2B, B3GALT1, LRRC41, ASGR2, CCHCR1, SHLD2,
CD9, CLUL1, HMGCS1, BID, GUCY1A2, AKR1C1, DCAF6, ADH5, FAM174B, CALD1, AGK, PRKACA, EEF1G, STAT5B, EFNA4, YKT6, CD4, CTAG2, COX8A, PRKACB, ACSBG1, CALR, CTSH, HESX1, ALDOA,
CAPG, ELF4, TMEM109, NRIP1, XBP1, NPEPL1, DHRS2, GLRX, PGGHG, FGFR1, KIF14, AKAP10, CPNE6, CENPC, COL6A1, HDAC6, BLOC1S1, ARL3, ADCY2, BHLHE40, IGF2R, EVX1, APOA1, MVB12B, FOXG1,
STX4, CCN2, FMO2, ARHGAP15, CRK, ABHD2, UTP25, CLEC5A, CD55, CNOT4, CRB1, ACTL7A, FAM53B, SATB1, ATF6, CPOX, GLDC, HDLBP, GNPTAB, EPHB1, SPAG7, ACKR1, RXYLT1, CNTNAP1, ADCK2,
RBM15B, DHX9, ADAMTS9, IDH2, PCLAF, ATP2C1, BMAL1, PECR, NGRN, CSNK2A1, DDX47, CEP97, CDC16, ALDH18A1, HLA-DRB6, CLDN18, ATP6V1D, GNPAT, CCL5, DDR1, ALOX5, EP300, ASAP3, APOC4, DOC2B,
CD81, PAICS, RAB31, AP3S2, FN1, ANKRD12, BTG2, CASP7, DIO3, ACOT7, ARID5B, FOXK2, ST3GAL5, GZMK, ADGRB3, ATP7A, DCK, ANAPC5, PLS1, ARID3B, COPB2, GYPA, ELK4, PIK3R4, CABP1,
FBXO11, ALPK3, DSP, CALM3, ABHD6, EVA1B, GNB1, APRT, CTNNA1, HSD17B12, MBD3, ATRN, CCT3, C6, STXBP2, HBQ1, ACSL5, DPH5, HK3, CACNA1A, FOXO1, ASMT, BBLN, CYLD, SKIC2,
EML3, KIAA0509, DHDDS, PCM1, PLEKHH3, ADO, GABBR2, CLINT1, CARMIL1, BACE2, PLSCR1, RAI14, CUL3, GDPD5, AMBN, CASP10, UBE3B, GFPT1, ALDH3B1, TMEM242, ADAM2, CRYBB1, TSPAN4, CRISP3, NAV2,
ELP5, DMAC2, KIT, ABCG1, BIN3-IT1, DICER1

Set: CPC004 HCC515 24H-digitoxin-10.0
